Gene set: SYK knockdown 96h HCC515
Species: Homo sapiens
Database: Enrichr library L1000 Kinase and GPCR Perturbations
Set type: genes differentially expressed after knockdown, knockout, mutation or overexpression of the named gene
Resource: https://clue.io/

Up-regulated or higher (300):
LMTK2, FAM66D, GJA9, KLHL22, LAGE3, RPL23A, PGP, PRRC2A, OR3A1, ZSCAN12, ELP6, FAM215A, DRD4, GOLGA6A, CRACDL, SLC35C1, PKN2, PDX1, CMA1, CPS1-IT1, RGS14, OVOL2, FRY, ZC3H3, PAK5,
ARID1A, STMN3, ACTB, NPAS1, DUSP26, NDST4, SKIL, CCHCR1, DOCK5, BTC, ZNF142, LYRM9, VPS50, SAA3P, SIRAL2, RCAN3, RPS10, ZFP64, HIC2, GLP2R, RBCK1, HDGFL3, KCNC2, RPS3A, IRX5,
HCRT, IRGC, ARHGAP26, WDR48, IGH, KLRA1P, KRT19P2, FNDC8, TFIP11, ZBTB7A, FOXD2, KIAA0930, EFNA2, MYEF2, RANBP17, PLPPR1, SLC38A12, BUB1B, GDF15, BTG4, MAGEB4, TNRC6B, RSU1, ADAM18, CAPN5,
MYO7A, IFNA6, BLTP1, RPL27, OTUD4, LY6G6E, ZNF518A, SAP30, HPS6, CDC14A, PRPS1, TRAF2, SLC9A3, NUP50, PGK2, NIN, PKD2L2, RBMY2FP, TRIM17, CCDC70, CYLC2, LIMK1, GABRR1, BRF1, RPL23AP53,
PREX2, PWP1, ELOA2, SLC18A3, RPL21, DDX4, MOS, FSHB, FAM182B, CACNA1G, ATF5, MLLT1, DELEC1, LOC646934, CCDC181, FOXD3, UBE2O, PAPOLB, GRIK2, ZNF362, GLRA1, PTPRS, TAFAZZIN, ADRA1B, SLITRK3,
CT62, PIWIL1, ETV2, EPHA5, USP49, CENPO, TAF4, PLA2G10, NSUN7, GIPR, FLJ11292, ZPR1P1, LAMC3, GRTP1, PKD1P1, CABP5, TNNI1, ACACA, SCN11A, PSORS1C1, PHLPP1, PPEF2, ADAMTS20, STK25, BAZ2B,
RBMXL2, ZFTRAF1, ZNF355P, SACK1E, ZNF334, LDHAL6B, HCRTR1, COQ8A, TSSK1B, FBXO11, UBAP2L, BMP3, RPL30, GPR135, MEX3D, PIWIL2, RAI14, ZNF493, SMARCAL1, ATF2, CAPZB, HNF4G, BRSK2, HDAC6, POU6F1,
TRPC3, IZUMO4, ADGB, MROH9, MLLT10, ASAP1, GTPBP10, PCDHGA3, ZNF205-AS1, MBTD1, ATAD2B, ZNF41, MYO10, PRKRA, COL4A4, CNNM1, DIAPH2, LHX5, TEX41, GPR173, ZNF771, PRKN, TTLL3, PRPS1L1, GK2,
PIN1P1, ADAM30, RAB40A, PGAM2, PRPF18, GNAT3, ADGRB1, SBNO1, IBTK, OCLM, KDM4D, PRM1, PHF14, ETV3, RFPL3S, UCN, DRD3, FHL5, CEP152, NCDN, GRIA3, ZSCAN2, SPACA1, KIAA0087, RAB40AL,
DBF4B, IQCK, LBX1, MYCNOS, PLPPR2, AKAP4, LRAT, LOC400084, FLJ20712, GPR4, VIM, CASP2, PPP1R3A, SPATA6, TRAPPC12, ROS1, APOL2, CCIN, PPP1R37, SHH, APC2, CALD1, LRTM1, RHEB, CHRNA4,
TEX28, SARDH, KNL1, NRDE2, PYGO1, OR3A2, GP6, MIA2, ACSL4, FOXE3, CIRSR, SNX29P2, THOC5, POM121L9P, NOX3, RPS18, GLI2, JPH2, OPN1SW, AKAP6, MYH15, TRIM31, ZNF286A, RASSF7, PHF24,
LRP3, TBR1, DCAKD, POLR2J4, TEF, THRAP3, MBD3, SCN7A, CCT8L2, CDK13, ADCY10, MAST2, ANKMY1, ZNF442, ADRB1, GRM7, LOC57399, URB1, DYM, FOXB1, MAP3K6, TNNI3K, KCNV2, SEC14L4, LRRC42

Down-regulated or lower (300):
MCF2L, FGF22, ACKR2, ADCY1, EPYC, COX10, GTF3C2, UXT, WIPF1, MEAK7, RFX3, WDR55, CMKLR1, OR52A1, BOK, IDUA, PDGFRA, NUP133, UBA3, PSMB1, SYNJ2, MYO19, PFKFB2, ZNF133, BEAN1,
GDF2, GJB4, GLUD2, SAGE1, SLC6A13, LCMT2, UCHL5, ERP44, GDF9, IDE, OR12D3, UBOX5, OBSCN, MKS1, ESRRB, DGKA, MAP6D1, SDK2, PRPF31, RMDN3, DDX47, DOCK6, PCDHB6, IQCB1, WDR59,
NPY6RP, PLA2G2F, GPR50, C1orf50, B4GALT7, UMPS, AOC4P, IL10, GPR12, CCSER2, SLC39A2, MC5R, OR1F1, FAF2, ULBP1, ZBTB40, LENEP, PIK3R4, DAB1, GJA8, AQR, SH3BP2, SHOX, MRPL19, HTR1A,
NMNAT2, GGPS1, SART3, KRTAP5-9, IL1RAPL2, PCYT1A, WNT8B, FKBP4, PKIA, SDC1, PAPPA2, KPLCE, GABRQ, GTF2A2, FRS3, SIRT2, FGF1, CACNA1C, TNFRSF9, ZNF324, TMEM156, GTF3C5, IL36R, PNLIP, OR6A2,
COG2, NOL7, BCL2L10, TEX13B, SH2D1A, CXXC1, KIR2DL1, ZNF507, LONRF3, DNASE1L2, EFHC2, CTLA4, B3GAT1, ANKH, MTHFD1, IFNA21, TGM5, CD5, SNRNP27, TTC4, HNRNPH3, TARDBP, FGF23, KPNA1, SEL1L,
PHLDB1, IDS, ECH1, EXOC6B, MRPL9, FOXN1, IL23A, SLC2A2, NOX5, LNPEP, C3orf36, DNAJB12, CBY1, ODR4, ZNF276, SLC25A17, HYOU1, HTR1E, TBC1D10B, IL11, SSX3, BTN2A1, GHITM, LOC100130741, STRN,
UBA7, CAPN2, SLC18A1, ONECUT2, HTRA2, EIF2B5, MOK, CDKL5, DISC1, SP3P, FAM149B1, LOC100507009, CRYBB2P1, SZT2, RORC, SNED1, PART1, NKX3-1, ASF1A, PTK2, ENTPD7, RAD51, VPS45, G6PC2, OR2H1,
FGF21, RUNDC3A, TACR1, ZNF821, SOD2, SLC25A16, MYCBP2, SUPT7L, APLNR, PTPN11, ABCD4, SHC3, YY2, IRAK4, RFPL3, INO80B, CCL25, PKNOX1, PCDHB11, RASA3, CMKLR2, DMWD, DUX1, OR5I1, FAN1,
GNAT1, KANK1, THOC1, NOS1AP, WWOX, MAPK13, TUBGCP4, INSRR, SREK1, ZSCAN32, MAMLD1, SHMT2, NDST2, RBM19, DNAJA4, TSPAN9, MPHOSPH10, NFX1, PPP4R2, DOCK9, CFAP70, UFSP2, SNAP25, GML, TERF2IP,
RPS6KB2, MRPL13, OR2H2, THUMPD2, HHIPL2, ABRAXAS2, DNAJC16, SLC5A4, PML, CD101, RPGRIP1, MCFD2, OSBPL10, SLC31A1, IK, AP3S2, ADARB2, IL24, TFDP3, PRAMEF12, ALX3, RUBCN, HUNK, AGXT, PLA2G2E,
EMC3, DNMT3L, EXOSC7, KEL, MR1, PEX10, LMAN1L, KRT9, KCNC3, EIF3J, CRKL, EPOR, INE1, DENND6B, KRT23, USP5, FBLN2, CCKAR, TLX1, GNAO1, SMNDC1, POFUT2, OR3A3, SARS1, CBLB,
LINS1, XIAP, PDZD7, HRH3, PTCD2, TRIP11, RLBP1, TRD, PHLDA1, SPDEF, OR2S2, PKLR, CCZ1, PACC1, SLC1A6, ZBTB22, GLRX3, GRM6, RDH8, LOC100131532, OR1F2P, IQCC, INSL6, KDM4C, LILRB5
